Silenced gene: INTS10
Species: Homo sapiens
Database: CM4AI KOLF21J CRISPRi Gene Perturbation Atlas, Harmonizome

Up-regulated genes (304):
PRLR, RNF11, HMX1, EVA1A, RAB36, CETP, FUT6, TREH, PCED1B, RPN1, GNB1L, HLX, ALPG, LCN10, MATCAP2, ASIC4, TMEM40, NHLRC4, SCRG1, HES1, ATOH1, C10orf143, ATP11A, MEF2C, ACOT11,
OIP5, HNRNPUL1, PRSS51, LOC124906010, SPATA31H1, SYT10, LPIN2, THRSP, C2orf78, FRMPD2, EIF4H, FGF7, STAT6, FNDC9, PTCD2, GPR12, BAAT, MTCL2, PSMD13, MLEC, ADGRF5, OR52P1, NRAS, SSTR3, LRTM3,
PBOV1, TEX53, CALHM3, SLC35G6, KCTD5, ESX1, FBN2, MSI1, KLK4, FH, SLC22A11, SERPIND1, P2RY8, CACNG3, TUBE1, NDUFA12, ZMYND15, DELE1, DMTN, IL1A, GBP6, SFN, GTSF1, IKZF2, ANKRD23,
PLA2G2C, WT1, SDCBP, ATP13A4, AGBL2, THSD8, RNF208, DGKG, LRRC45, SPCS2, EXTL1, KLHL42, C2CD2L, SOAT1, EBI3, BRICD5, GTPBP8, TNIP3, DPP3, GDPD3, KRTDAP, PCDHGB6, SLC25A45, UCN, CARD16,
CD8B, KCNK3, LMOD2, ZC3H12C, ADAM29, ING2, ZC3H7B, C17orf113, JSRP1, CDK7, SLC35F1, NDUFS5, PTPRH, MFAP4, VSTM2B, ZNF142, PLAU, PAX9, ULBP3, GMFB, PIMREG, PRTN3, SNAI1, GABRR1, POTEI,
VAX2, ACRBP, TBXA2R, MPIG6B, CFAP184, SERPINE1, ADAM12, TLR8, ARHGEF39, FGF17, HNRNPR, UQCC2, PMF1, ZSWIM2, FOSB, PTGS1, GTSE1, KAZN, FTCD, RNF185, TMIGD3, ACADVL, ZEB2, PDE2A, MTMR11,
M1AP, GDNF, NKAIN2, GOT1, CYP4F22, MINDY4B, CIMIP2B, HUS1B, WFDC10A, TMIE, ACE2, CNPY4, TP63, GDE1, GNAL, KCNF1, TMC2, SLCO1B1, TCERG1, CCDC77, SFTA2, KLHDC1, DNAAF5, GJB1, KIAA1586,
SRSF8, HCST, GH1, MUSTN1, C1QTNF1, CLCNKB, ZNF594, KCNK12, DNAH12, GTF3C6, GBA1, TBC1D8B, NOD2, C19orf67, MEX3D, MAB21L2, TMEM267, SLC12A3, IFITM10, TANGO6, KCNT1, SPRR2F, BIRC3, EIF4E3, NTN5,
WDCP, RUNX3, CCDC70, TMEM126A, SLC18A3, ARHGDIG, CLEC4G, MTFMT, RFPL2, NPC1L1, GFRA3, APBB3, GOLGA6C, MSC, NLRP14, IL12A, MGAT4D, P2RY13, TTI2, LMO1, FERMT1, ARSI, CELF6, PRH2, KCNK5,
CASQ1, APOA5, ATP4B, ALG1, MYBPHL, SLC22A14, DOCK10, ERICH2, SPG7, CACNB2, SYT9, NANOS3, NKAIN3, SLC22A8, MAN1B1, FAM167A, TEX46, CLDN16, TMPRSS3, LGALS7B, ZBTB12, PF4V1, SERPINC1, MINDY1, IGFBPL1,
SMCO3, AVP, TAPT1, CTSO, ABCA8, HAUS3, GINS4, CFAP65, SEMA6C, SLC17A3, POU3F3, BHLHA15, TAS1R1, GPR132, RAD51AP2, AMER3, NUDT17, TZMP1, CD5, TXNDC8, BTNL2, GFRA2, ECT2, ASB8, ENY2,
C19orf33, DAPL1, PNLDC1, TMT1A, SHISA3, NACC2, DOCK1, SESN1, LIMCH1, CHCHD2, STT3A, IL2RA, CCNY, ZFP92, ZMYM4, KCNMA1, MTTP, PSCA, OTOF, SLCO5A1, AKR1B15, UPK3A, RNASE6, NPIPB9, QSER1,
TP53RK, GPX6, LHFPL7, EDA2R
